BRD-K10707948
Homo sapiens, Harmonizome dataset LINCS L1000 CMAP Chemical Perturbation Consensus Signatures

Set type: small molecule perturbation
Association: gene-small molecule associations by differential expression of gene following small molecule perturbation
Measurement: gene expression by L1000 assay

Increased expression (220):
ATF5, TMEM127, HOXD9, IFT56, NADK, C5AR1, ANTXR1, CXCL3, SPAG11B, CIRBP, REG1B, AAGAB, TWF2, SI, ACACB, NXF3, ARF5, VPREB3, CASP5, SLC26A3, ATP9A, CDH17, TRAPPC3, OSBPL2, CCN5,
WASL, CEP63, ANKRD7, PDXK, PRM2, DNTT, ANPEP, SHCBP1L, ZNF768, ARL4A, DEFB126, CNTN1, CFD, KIF5C, MYLK3, TMEM106C, PDIA3, ATP5F1E, SFT2D2, MUC2, MROH7, AKIRIN1, AKR7A2, HMGCL, WIPI2,
G0S2, POLD2, PCSK1N, TUBA1A, HUS1, FZR1, DCAF11, RASGRP2, PRPS1L1, SFXN3, TM4SF20, PARD6A, DSC2, SREK1IP1, MAFB, ASIP, CHMP1A, OLFM4, SMARCD2, VSIG10, DDX4, NSUN3, MCF2, BRS3, FAHD2A,
TRAPPC8, PIWIL1, GALNT11, EIF4E2, EPPIN, TSSC4, NENF, ZNF212, SPATA2L, SLC18A1, DNPEP, PPIP5K1, RAD9A, LYRM9, CDC34, IFNAR2, NFYC, PPFIA3, LRCH4, GID4, CSPG5, SPATA6, SMARCE1, SLC6A2, EDDM3A,
VPS4A, SHISAL1, UBN1, PTPRH, RASSF8, FOLR3, CCDC85B, DPY19L1P1, OAZ2, CAMK2N1, KAT6A, LDHAL6B, LRRFIP2, LLGL2, NELFB, ZNF79, ZW10, MAPKBP1, IL1RN, CEACAM7, AP3S2, PID1, SPINK4, YBX2, RNF187,
BST2, SLC10A3, RBM38, HDAC1, TACC3, BRINP3, RRAGC, IFT74, THOC1, CLCA1, AHI1, ALOX12, VPREB1, CDH10, TNP1, RAB8B, CTSF, SIDT2, AGBL5, HEPH, MUC13, NDUFB2-AS1, LMBR1L, KLHDC4, PANK2,
CBX3, ETAA1, ATP6V0D1, GLB1, PPP2R3C, GDAP2, PKIG, GCG, ZSCAN2, RAB8A, EGR1, SYNGR4, UGT2B17, MMP1, MKRN1, U2AF1, ADGRG3, C2orf42, ZNF148, UTP14A, GTPBP2, ADCK2, CHRNB4, SPI1, CDHR2,
BUD23, TMEM151B, CMTM6, SYK, SCGN, APOA1, GP5, DPT, NUDT1, PKNOX1, PPBP, GPSM2, LSAMP, PRM1, INTS15, NLRP3, S1PR4, PGK2, PQBP1, CDC45, ACTL7A, HPSE, CKMT2, CBFA2T3, MNS1,
ARIH1, MMP12, AGGF1, GALNS, RHOB, SHOC2, HMG20B, DNAJC8, WBP4, MTF2, RAG1, ING1, ZPBP, STOML1, ROPN1B, NR1D2, SLC2A8, GATA4, RETREG3, DMTN

Decreased expression (221):
BTF3, RPL6, RPN2, CD33, LPAR3, HOXB2, ZNF239, PSMD14, CHST4, HLA-DQA1, SF3B1, ROR1, SCRN1, MCCC2, CD207, TNIK, PIP4K2A, CD53, RRH, IFNA17, RGS1, SKAP1, CST2, LRP2, SLC11A2,
PGLYRP4, SLC9A7, SCTR, SLC13A3, KRT76, TNS3, MS4A2, ADCY7, CYP26A1, RAB38, TRIM48, CELSR1, CDHR1, MAN2A1, MAGEA4, EVL, MYH10, ZNF215, CLIC4, ARHGAP32, BHMT, SRPK1, IFNA7, PLEKHB1, DNAH2,
CDK2, CD59, CYB5A, OR52A1, ELOVL5, ITGA10, SERPINI1, RPL5, SLC2A9, PRB4, STARD13, SNTB1, PLK2, PRB1, TMEM43, NEDD4L, ACKR2, ODAD2, CLIP1, ADAM20, RPL23AP32, MFNG, CASR, RPA4, HMGA2,
TDRD12, EPRS1, RPL29, RBM39, ANGPTL7, BMP4, KTN1, MOXD1, NCAPD2, MRPS30, PABPC1, RELB, EEF1B2, SLC6A13, PCDHB1, TMED10, RPS25, PKP4, RFTN1, CUBN, SLC5A5, GABRA4, FOXN1, GBA3, NFE2L3,
UNC93A, LINC01963, TOMM20, PCNX2, SAP30L-AS1, CNIH3, YWHAH, IARS1, PAM, ARMCX2, PPME1, SERPINB9, NPAP1, ANXA1, CDH12, POGK, SNX27, SERPINB3, AP3B1, TBCE, CTNNA1, EHBP1, IL1RAPL1, SPTBN5, FOLR1,
ARHGEF17, GPR12, PGC, SYT2, CDK7, CDKL1, DCHS2, GJB4, EFNA5, CFAP74, ATP12A, HPGDS, RPS29, AMBN, TPM1, FGF1, METAP2, MLLT11, FAM234B, MYOF, LCP2, YWHAB, DEPTOR, CYP2J2, TRIO,
PPT2, GRIA2, AHNAK, DOCK2, HOXA4, PAPPA2, TESMIN, SLC22A4, SFTPD, SHANK2, MAPK8, ZC3H7B, KCNJ1, PODXL, TAS2R7, UBA5, MAS1, KCNA3, MYOC, HSPD1, SET, CNN3, FEV, GFRA4, ZNF93,
EIF3E, SCIN, DOCK9, KCNN3, ACLY, KIR3DL3, MRPL3, RPL10A, KCTD14, SPG21, DUOX1, TCERG1, AQP5, DCT, NRXN3, SLC22A2, SLC4A4, MED17, PRKRA, PTER, IKZF3, LOC730101, DNASE2B, ZMYND8, DCHS1,
REXO2, PDE6B, ME3, MYF5, ADAMTSL3, CLNS1A, CYTL1, RAB3D, WNT10B, N4BP3, TRMT112, KRT38, CEP41, REC8, RBMS1, CSTB, LPXN, RASGRP1, ATM, ARL5A, CRIM1
